Gene set: RAF1_activemutant_219_GSE42964
Species: Homo sapiens
Database: Enrichr library Kinase Perturbations from GEO
Study: GSE42964
Set type: genes differentially expressed after knockdown, knockout, mutation or overexpression of the named gene
Resource: http://www.ncbi.nlm.nih.gov/geo/

Up-regulated or higher (300):
AARD, PCDHGB1, TFPI2, UBAP1L, DPY19L3, ADAMTS4, DNAAF3, STEAP3, ADM, MAPK8IP3, SUSD6, UGT2B17, FYN, SYT4, CETN1, HLA-DMB, IMP3, ALDH3B2, FOXA2, TMEM51, STRA6, C9orf72, PI16, ITIH3, OTUB2,
TCF7L1, ZFP28, RBFOX2, PPIC, KLK6, RGS10, TUBB4A, PHYH, ARHGAP8, ZNF808, FAM131B, SYT9, COL4A5, MXRA8, SIX6, HARS1, SMG7, RPS6KA2-AS1, MSN, DCUN1D3, PTK2B, MEIS3, SMOX, TIMP1, ATP9A,
PRKCD, ANPEP, PCDH12, PARD3B, ETS2, ABTB1, GPR162, WDR45, LAMB3, CDKN2A, HOXB9, VSX1, LRRC41, PITPNC1, BTNL3, ANO9, GP6, MEAK7, SERINC3, LRG1, STX4, KCNJ15, DUSP18, TSPAN14, HES2,
CCL1, HLX, DIPK2B, MPZL1, ARHGDIB, KCNK1, ANGPT2, EXT2, ASB17, DUSP22, MPC1, S100A12, CDC42EP4, DNAJA4, GSTTP2, DNAAF4, NEK11, C1QTNF6, RFNG, SPTBN1, ADAM32, GRAP, NUP210L, SLC45A4, GLS,
AKR7A2P1, SLC20A1, CRYBG2, GRB10, CD300A, TMEM185A, VPS13B, VGLL2, TAGLN3, ALDH1L1-AS2, GCSAML, LPA, TSKU, GMFG, COL6A4P2, EPHA5, SVIL, BBS5, C1orf87, EXOC3L1, SLC26A9, SAG, LHFPL5, COL4A6, SPATA31A7,
COL6A5, SRPX, CDKN2B, PSG4, SLC4A11, LHFPL3, HAGH, MIMS2, NR1I2, MAGEB2, SCN9A, BSDC1, SLC6A17, PAG1, C11orf96, SLC6A9, IL15RA, PHF12, PRDM1, HSD17B2, ZNF274, HCLS1, TMEM121B, TUSC7, ARHGEF7,
ITPKB, PCDHGA11, GPR21, FAM219B, PLAU, DNMT3A, LRTM1, SEMA4B, LRRC3, ST8SIA4, DDR2, GAK, NOS3, BCRP3, KIAA1191, SH3BP5, SPRR2D, LINC01490, SH2D3C, FOXL2, ARHGEF17, TEAD2, NMRK2, IL17A, TRNP1,
ATP6V1G3, RASGRP3, RIPOR1, TXNRD3, CGB1, BRWD1, CLEC4G, ACSM5, TERF1, ABCC5, CLDN14, HEY1, LATS1, TPRX1, MYO18A, OR4S1, OSBPL7, CXCR4, KCNN2, CDCP1, PARP8, ABTB3, TPBGL, CFHR2, PKIG,
PIEZO2, MVP, CLEC7A, CLC, DNASE1L1, TXNIP, KCNQ2, BCL2, KLK10, SLC22A2, TNFSF14, BEST2, PFKFB3, BEX4, CTSC, WHAMM, KCNC4, CDS1, KLHL32, MFAP2, SERPINA11, XKR6, IL17RE, GNAL, SCG5,
XPNPEP1, QRICH1, VCX, SNCB, CLDN5, NEUROG3, MRPS6, MIXL1, ARHGAP25, SSBP3, PCCA, ZNF461, LINC00309, MYH11, LAPTM5, CD82, AKR1C6P, TH, QPCT, HOXB7, MAP4K2, SUSD5, PLPP2, CD276, CSF3R,
ATP5IF1, IMPDH1, KRTAP10-4, TPSAB1, NDRG1, NTNG1, JAG1, CDR2L, RBM24, VAV3, AFAP1L1, PLCB4, MED12L, APBA1, CMTM3, KLC2, NCDN, CFAP47, GRAMD1A, GHSR, RNASET2, CRELD1, OAF, PRMT8, SLC27A3,
CAVIN3, SLC37A1, TGIF1, PDE4DIP, DNASE1L3, ABCA2, GSC, LOC389033, LOC101929268, CLDN7, SERPINA1, MATCAP1, MSMP, GPR132, BSND, ADH1A, MYOC, TMEM204, SLC45A2, ITPRIPL2, PAX6, SHOC1, OR51B2, C16orf86, FCHO2

Down-regulated or lower (300):
AAK1 ABR ACO1 ACSF3 ACTN2 ACVR1B ADGRG3 AKAP7 AKR1A1 ALCAM ALKBH4 AMER1 AMHR2 ANKRD13D ANKS1B APOA2 ARHGAP27P1 ARIH2 ASB8 ASCL1 ATOH7 ATP1B1 ATP8A2 BACH1-IT3 BORA
BPIFB6 BPTF BRAF BRI3BP BRPF3 C5AR2 C5orf34 CAAP1 CAMK2D CAP2 CCDC33 CCDC85C CCN2 CDC25A CDC45 CDCA4 CDCA7 CDK2AP2 CDK5RAP1 CENPE CENPH CENPI CENPL CENPO CFH
CHRNB1 CKAP2 CLCN4 CLDN11 CMIP CNMD COQ5 CSRP2 CYLD CYP3A43 CYP4Z2P CYP7A1 DAG1 DAZ1 DCAF12L1 DEPDC1B DIAPH3 DIS3 DMKN DPAGT1 DUSP3 EBI3 ECD ECSCR EDA
EED ENPEP ENTREP1 EPHB2 EPS8 ERLIN2 ETDB EYA4 FAM168A FAM171A1 FASTKD3 FGB FIGNL1 FIRRE FSCN2 FST FXYD2 GAMT GINS2 GOLGA6A GPR119 GPR176 GRIN3A GSTM1 GSTM2
H4C3 HAUS8 HCG14 HERC3 HMGB1 HMMR HNRNPH3 HPX HSDL2 HSPBAP1 HYCC2 HYI HYKK IL32 ILKAP IRF6 ITGA10 JADE1 JTB KCNH1 KCNIP1 KCNJ4 KCTD6 KHK KIAA1614
KIF20B KIF23 KIF2C KIF4A KIFC1 KLHDC10 KLHL13 KMT2E KRT80 KRTAP10-9 LAMP3 LCNL1 LGSN LINC00676 LINC01186 LINC01208 LINC01333 LINC01600 LOC100128651 LOC100507420 LOC102724874 LOC220729 LSMEM2 MAD2L1 MAP2
MAP3K5 MBD5 MBP MCM3 MCM7 MED20 MERTK METTL17 MFNG MID2 MTFR2 MVB12B NAPSB NCAPG2 NEMP1 NF2 NFIC NGB NIF3L1 NKX2-4 NKX2-6 NNT NOL12 NR2C1 NR3C2
NRG1 NTAQ1 NUP35 OAS3 OGT OPN3 OR1J2 OR1S1 OR5AK2 OR5P2 OR7E91P OR8U9 PABPC3 PACSIN1 PBLD PCLAF PCSK1 PDPK1 PER2 PFKFB2 PHF20L1 PHOSPHO2 PIF1 PIGC PIR
PKP4 PLIN2 PLPP1 PLTP PMS2CL POLQ POLR2D POLR2J4 PPM1B PSAT1 PSMC3IP PTGS1 PXK RAB24 RAB29 RANBP3L RBM23 RFC4 RFC5 RFX2 RFX3 RHNO1 RMI1 RMI2 RNF115
RNF126P1 RNFT2 RRAGD RTKN RUMY2 SART1 SDC4 SEPHS1 SERPINE1 SERPINF2 SGK1 SGMS2 SGO1 SHISA3 SIMC1 SKP2 SLC22A14 SLC25A38 SLC30A2 SLC7A2 SLIRP-OT1 SLIT2 SMR3B SMYD1 SNHG4
SNORD31 SNUPN SNX7 SPATA21 SREK1IP1 SRRT STC2 STK24 STMN1 STX11 SUCNR1 SUGP2 TAF5 TAFA4 TES TFAP2B THAP11 TM4SF19 TMEM106C TMEM44 TMEM92 TMEM97 TMLHE TMSB4X TOP2A
TPM1 TRIM56 TRMT5 TSTD2 TTC39B TUBA4B TXNRD2 TYMS USP1 USP42 USP48 UTP15 VSIG10 VWA8 WEE1 WWC1 XAGE2 ZBTB18 ZCCHC8 ZNF232 ZNF335 ZNF365 ZNF669 ZSCAN16 ZWILCH
